Organism: Homo sapiens
Source: Harmonizome dataset LINCS L1000 CMAP Chemical Perturbation Consensus Signatures
Set type: small molecule perturbation
Association: gene-small molecule associations by differential expression of gene following small molecule perturbation
Measurement: gene expression by L1000 assay

Increased expression (8):
RPS4Y1, RPL37, GNPAT, HMGCS1, ALDH2, SMARCA1, ZNF384, P4HTM

Decreased expression (5):
FBXL12 MT1X AKAP12 CLDN8 MTHFR

Gene set: BRD-K74995143
